Organism: Homo sapiens
Source: Harmonizome dataset LINCS L1000 CMAP Chemical Perturbation Consensus Signatures
Set type: small molecule perturbation
Association: gene-small molecule associations by differential expression of gene following small molecule perturbation
Measurement: gene expression by L1000 assay

Increased expression (253):
ETS2, HTR1E, BDH1, HACD3, STRN, TBX4, PTPN1, CYP11B2, SHC3, CNOT7, ESR2, ABCB1, OR7C2, PLIN3, CNPY4, CTTN, CD101, CLDN6, EEF1D, HRH2, MCPH1, SLC18A1, BCAT1, ACSM1, GPR157,
CHM, HEATR1, EPB41L4B, RHOBTB2, TRPV6, AP1S1, SPPL2B, MOCS3, ARHGEF10, ELAVL3, GNL3L, TGIF2, MTAP, XYLB, STK16, SLC25A37, ADGRF1, CERS4, ZNF224, NPIPB3, YAP1, GP1BB, SLCO1A2, TUBGCP4, RPL4,
GSTP1, SLC35E1, ETV6, ASH1L, RAB40A, POLG, MYOG, ZXDB, CRYGD, BRD7P3, TMEM209, PMS2P5, MYL10, ALOX15B, ZNF696, GUSBP3, PMS2P3, SMARCA4, C8orf44, RPL38, ITGB3, SATB2, LILRB4, CGREF1, ZFYVE9,
SLC35H1, REPS1, WDR73, HMX1, CTDSPL, IGSF9B, NUP98, MKRN3, ENTR1, ADAMTSL3, ZNF652, CGB3, KPNA1, BID, QTRT1, NME6, PUS1, MTHFS, SLC49A3, EMD, GLTP, JPT2, MDM4, PHC3, LINC00472,
AGTR2, ATF7, ERGIC3, ZNF205, ZNF551, SIRPB1, SEMA6A, VDAC1, SYNGR2, TRIM48, UNC13A, SCAI, SLC22A13, GLB1L2, OR2H2, CLEC1A, RFX7, ALDH3B2, AGPS, NR6A1, ADAMTS7, GFM1, ZNF787, KCNA3, RRP9,
HSF2BP, NME3, TAS2R4, KCNJ8, INKA2, CCNJL, NR1H4, SLC16A3, IGF2BP1, PPP1R12B, PTPN3, GRPEL1, ZBTB44, METTL8, TRHR, CDC37, WDR91, ABHD11, ADGRE3, SMPD2, ZNF506, EEA1, SCN2B, ADAMTS3, FBXL8,
MRPL23, EFR3A, BBC3, ATG7, MYO16, NEFM, TM9SF4, HTR4, UNC93B1, DCAF10, MNX1, USP19, TIMM13, LSM4, MYO1B, SLC25A12, MYF5, SUGCT, SIGLEC8, KXD1, AK2, P4HB, CD37, GART, STRA6,
TMEM212, CRH, FEV, UBA52, ST3GAL4, RPL12, LRRC37A4P, ALKBH4, GPR162, VRTN, EIF2S3, SLC6A15, PHB1, TAAR5, PDAP1, DSCR4, INHBC, SLC6A6, PGM5, LONRF3, POM121, CSRNP3, UBTD1, CNTN6, GUCA1B,
DCAKD, RPS14P3, CCT8L2, TBC1D9B, FFAR2, FABP2, GTF2F2, CPVL, SLC66A1, TARS2, SRM, SYTL2, CDC42SE1, ARHGAP32, DCAF7, MAGEB3, RNF216, ABCB9, SLC4A8, CDH15, SERHL2, BOP1, LNPEP, CHST8, ACTR5,
RBM17, MOGAT2, PLCB4, SLC39A4, CPA4, TGFA, TSR3, ZNF93, USP49, RPL36, TMED3, RALGAPB, LILRA1, MEG3, CAMK2A, ITGA3, CDHR1, CAPN11, SPN, MAPKAP1, RNASEH1, ALDH1B1, NXPE3, LDAF1, MOS,
CDR1, CDX2, SURF2

Decreased expression (195):
UBE2L6, KIFBP, TENT4A, TOMM70, DHX29, AGT, CASP3, S100A13, PRG4, FBXL5, CAT, AK1, SRGN, H2BC21, KLHDC2, KIF11, TRMT5, BTN3A3, OLFML3, HDAC4, LDHA, BAZ1B, PTPRA, ING2, RAMP2,
CBR4, NDC80, NDEL1, RAE1, SLC6A2, LBH, ZBED5, BMERB1, TPM1, SLC25A4, KAT2B, CYTH1, COMMD3, HS2ST1, RALBP1, KIFAP3, DPY19L1P1, ERCC5, ADAMTS2, CLEC3B, IFI16, HMGB2, IMPA1, H2AC6, MMUT,
DTNA, IRF2, CAMK2N1, PPP1R8, MINK1, PANK2, LEPROTL1, YPEL5, WDR70, TMX4, UFSP2, TIPARP, ACTG2, HNRNPH3, ARNT, FEZ1, SMARCD3, CCL4, RALYL, PFKFB3, TMEM14A, VPS45, ZEB1, FABP4, HMGCR,
ZDHHC17, P4HA1, TUBB2B, H1-2, TMOD1, AKAP9, LGMN, PPP1R12A, CRNKL1, ATP2C1, PPFIA1, SPAG7, C1R, SLC35A1, CLCN3, CD248, UBR2, MMP1, LIN7C, GJA1, PLCL2, HLTF, NUP50, GBP2, FBLN1,
PLA2G2A, TMCO1, ATMIN, THRA, TAGLN, DCTN3, SLC25A44, PPWD1, SNRNP27, GPATCH1, MBNL1, MARK3, SLC30A5, MSMO1, APOB, HBB, GGNBP2, UBE2D3, YJU2B, NMRK1, VBP1, MTMR1, MYL7, ADD3, OBI1,
CEMIP2, SUN1, PSMG2, PPP4R1, NYNRIN, CASP7, F8, HIPK1, TOB2, ADAM9, DUSP2, INSM1, RRM2, PHF3, HOXA2, RNF5, YES1, HACD2, YTHDC1, EIF4A3, C5orf22, ATAT1, FYN, CLTCL1, COL3A1,
ECM1, NUP88, FRG1, TNNI3, ST18, ZNF165, IGFBP4, MMP3, NME7, CENPF, IFT27, RSBN1, LPIN1, TMEM39A, SLC4A1AP, SLC35F5, APP, CUL4B, TRAPPC11, CDK1, MPHOSPH10, PCOLCE2, YTHDF3, TMEM97, CEP192,
JARID2, CENPT, TMSB15A, TAF11, BTN2A1, TAF7, SMARCA1, BTN3A1, S100A8, MYL6, LYRM1, GMPR, ZBTB11, ASCC3, GAS1, TCEA2, LMNA, TSG101, USP33, NPC1L1

Set: BRD-K41714444
